Gemcitabine-11 mg/kg in Saline-Rat-Bone marrow-1d
Rattus norvegicus, Enrichr library DrugMatrix

Set type: genes differentially expressed in rat or human cells and tissues after a compound
Resource: https://ntp.niehs.nih.gov/drugmatrix/

Up-regulated or higher (331):
Rexo2, Sptlc1, Cdh1, Wdr13, Stat3, Mrpl17, Ndufb7, Klc1, Etfb, Fgf9, Slc40a1, Timm10, Fcna, Arap1, Nedd8, Lgals3bp, Trim27, Rbm17, Rpl32, Churc1, Ccnd2, Hspa5, Ankrd13c, Glb1, Hnrnpm,
Jchain, Atp1b1, Stmn1, Acy1, Irf7, Cdipt, Atp5mf, Nsun2, Popdc2, Prps1, Pglyrp1, Gpsm3, Txn1, Sparc, Pcolce, Cops9, Ece1, Ciapin1, RT1-Da, Rps17, Ifngr1, Wdr1, Ndufv2, Copz1, Glrx3,
Cstb, Mrto4, Nup93, Btf3, Mpp1, Cope, Nme2, Hnrnpk, Ndufaf8, Cuta, Shisa5, Pik3cd, Ubl3, Gpat4, Tnc, Fabp4, Glod5, Hmgn1, Bola1, Smap2, Mogs, Ppie, Acaa2, Pacc1, Dhx38,
Ran, Anp32a, Tmem176a, Rfc1, Ybx3, Psma6, HIAT1, Dnase1l3, Pecr, Clta, Cib1, Fastkd2, Rbm18, Rps6, Psmb10, Lsm5, Arhgef3, Prr14, Nkg7, Ncbp1, Rnaset2, LOC366772, Eef1b2, Tmod3, Dusp11,
Adsl, Sumo3, Manf, Lrg1, Stk10, Ttc13, Eif3g, Cox5a, Septin9, Fbl, Rab11a, Rps3a, Bzw2, Rps10, Akap17a, Tacr1, Aif1, Eif4e, Ccl6, Prr13, Myadm, Mfn2, Anapc5, Hspa8, C1qa,
Nap1l1, Adam15, Gmfg, Cd74, Lamtor4, Emc10, Mmp9, C1qbp, Nufip1, Tpm2, Guk1, Dohh, Luc7l2, Nomo1, C1qb, Tmem147, Pnp, Cdk11bl1, Pmpca, Adora3, Chchd3, Psme2, Lmbrd1, Ap2m1, Nup107,
Sh3bgrl3, Chmp5, Tmem134, RGD1563521, Pdlim1, Sdhb, Rab24, Rbm8a, Hspe1, Cln6, Spop, Uba2, S100a16, Tarbp2, Arl2bp, Ehd1, Ssr2, Vsir, Stt3b, Os9, Tcp1, Skap2, Atp6v1a, Samd9, Ltap1,
Sf3b2, Cavin3, Atp5mc1, Nap1l4, Ndufb8, Rnpep, Inhbe, Srgn, Sod1, Itm2c, Hypk, Gnb1, Tor1aip1, Nlgn2, Mphosph8, Gripap1, Selenow, Ptpn6, Phb2, Trnt1, Nifk, Banf1, Marcks, Jak3, Immt,
Rpl35a, C2, Sike1, Dpp7, C1qc, Itpa, Wdr18, Cops4, Psmc1, Wdr83os, Prg2, Sub1, Clec4a3, Zdhhc16, Zfp36l1, Snx5, Mrps33, Cebpd, Gstp1, Rps15, Col9a2, Son, Cisd1, Cotl1, Trim35,
Tmem50a, Oas1k, Ctsf, Acsl4, Lypla2, Fam98a, Scamp2, Psmb4, Col6a3, Psmc2, Macroh2a1, Tyrobp, Phpt1, Atp5mc3, Hmga2, Arl6ip5, Flna, Sod2, Ndufa3, Metrnl, Tmed7, Pts, Fam120a, Fcgrt, Klf6,
Psmd2, Selenoh, Amfr, Txnip, Rsl1d1, Rbpms2, Hmgb1, Cxcl12, Galnt2, Smpd1, Sag, Ifrd1, Gpnmb, RGD1561181, Atp5f1a, Uqcrh, Cd2bp2, Exosc7, Tsc22d4, Mtarc2, Hrg, Mrpl28, Pus1, Glul, Rbbp7,
Mif, Penk, Lyar, Atp6ap2, Dapk1, Coxfa4l3, Tsen34, Fermt3, Ube2j2, Pycr2, Slpi, Timm8a1, Hprt1, Rcor1, Thoc5, Prmt2ip, Arrb2, RT1-DMb, Cnot9, Ndufa5, Ctla2a, Laptm4b, Mgst1, Diaph1, Vamp5,
Sap18, Haus7, Pdcd2, Mgmt, Ldha, Tmed9, Fkbp11, Exosc4, Psma5, Pum3, Col1a1, Park7, Eif3h, Pop7, Ppa1, Timm13, Apoe, Kcna2, Rps8, Psmb3, Rpl21, Npc2, Fbxw5, Rassf5, Dnpep,
Ldhal1, Wbp1l, Tln1, Cfl1, Cnn2, Akr1a1

Down-regulated or lower (269):
Abcb10 Abtb1 Acta2 Adgre5 Akt2 Alad Alox15 Alox5ap Als2cl Anp32e Anxa1 Ap1s2 Arf5 Arhgap11a Arhgdib Arl4a Asns Atosb Atp1b3 Atp2b1 Atp5pb Azi2 Baz1b Bcas2 Bloc1s2
Bnip3l Brd2 Bst1 Btg2 C17h6orf62-ps1 Ca2 Calm2 Capg Ccdc47 Ccna2 Ccni Cd36 Cd48 Cd53 Cdc25b Cdc42 Cdk1 Cdkn2c Cdkn3 Cdr2 Ceacam1 Cert1 Chtopl1 Ckap5 Cltc
Cmpk1 Cmpk2 Cmtm7 Cnot8 Cnppd1 Copa Cox7b Cpeb4 Creg1 Csde1 Csrp1 Ctbp1 Ctsz Cul3 Cyb5a Dazap1 Ddx6 Dek Dennd5a Dhrs11 Dlgap5 Dnajc9 Dock8 Dstn Dynll1
Ebf1 Eef1e1 Eif4a1 Eif4e2 Eif5b-ps1 Emb Fam111a Fbxw11 Fcmr Fcnb Fech Fmnl1 Fth1 Gadd45a Gclm Gda Gdi2 Glcci1 Gpcpd1 Grk2 Gypc H2ax H2az2 Haus4 Hck
Hectd1 Hemgn Hip1r Hipk1 Hmgb2 Hnrnpa1 Hnrnpf Hopx Hp1bp3 Idh3g Ifrd2 Igfbp5 Il16 Incenp Kat2b Kcnn4 Kel Khk Kifc1 Kntc1 Lamtor2 Lbr Lcn2 Lcp1 Lcp2
Lig1 Lig4 LOC120102456 LOC685548 Lyz2 Maf1 Marchf6 Mcm4 Memo1 Mier1 Mki67 Mknk1 Mmp14 Mob1a Morc3 Mpst Mrpl53 Mxd3 Mybl2 Myh9 Ncapd2 Ndel1 Ndufb10 Nedd4 Nedd4l
Nme1 Nop53 Npm1 Nucks1 Nudt21 Nudt4 Nup153 Nup210 Nxt1 Ostf1 Oxa1l P4hb Pan3 Pcna Pfdn5 Phospho1 Pip4k2a Pip5k1b Pkib Plac8 Plcl2 Pnrc1 Pnrc2 Ppm1a Ppp1cb
Ppp1cc Ppp2ca Prc1 Prdx2 Prpf39 Prph Psma1 Puf60 Pum2 Rab11b Rab27a Rack1 Raly Rb1 Rbm3 Rbm39 Resf1 RGD1564906 Rmnd5a Rnf10 Rpl10 Rpl10a Rpl12 Rpl29 Rpl39
Rpl6 Rps11 Rps19 Rps20 Rpsa Rrm1 Rsad2 Sdcbp Selenop Sephs1 Serp1 Sert1 Sfr1 Slc16a1 Slc66a2 Slc7a7 Sltm Slu7 Smc1a Smim14 Smox Snw1 Snx3 Srsf11 Srsf5
Stat2 Stmp1 Stradb Taf4 Tagln2 Tbca Tcp11l2 Tfrc Tjap1 Tm9sf2 Tmcc2 Tmed2 Tmem14c Tmpo Tnip1 Top1 Tpm4 Tprg1l Tpt1 Trak2 Trappc1 Trim28 Trir Tspan8 Tubb4b
Tubb5 Ube2b Ubqln1 Ubqln4 Ucp2 Urod Usp7 Vdac2 Vim Vps29 Wbp2 Wdr45 Wnk1 Xpo7 Ybx1 Ypel3 Ypel4 Ywhah Zfp36l2
